Set: JUN PC3 knockdown GSE53470
Species: Homo sapiens
Database: Enrichr library RNA-Seq Disease Gene and Drug Signatures from GEO
Study: GSE53470
Set type: genes differentially expressed between conditions of a GEO RNA-seq study
Resource: http://www.ncbi.nlm.nih.gov/geo/

Up-regulated or higher (496):
SLC12A2, SYPL1, RPN1, DBI, HSP90AB1, EPHX1, CLTC, HSPD1, MX1, TMX4, ESRP1, PPP2R5E, STAT1, ERGIC3, ATP6AP2, JMJD1C, MT-CO3, SAMHD1, IPO7, NDUFA1, PARP14, C3, ARL1, RDH11, DERL1,
IFNAR1, F2RL1, NCKAP1, ACSL3, RRBP1, COX7C, COX7B, CALM1, LPCAT1, TSPAN1, B4GALT5, MMP1, PPP1CB, IFIT1, HHLA1, SELENBP1, ACTR2, OAS1, MSMP, GABARAP, PLK2, PTGES3, SLC38A1, P4HA1, TMED10,
RPS27, RPS24, RPL30, TMEM106B, MYL6, DDX60, HMGB1, COPB2, RPL39, ST14, ATP6AP1, KTN1, CLIC4, RRM2, XPOT, SLPI, HARS1, EIF2AK2, MTRNR2L8, PRKAR1A, YME1L1, AHCYL1, IFIT3, SUMO2, PROM2,
ATP1B1, RBM8A, REEP3, HLA-A, MT-ND1, ASAH1, APLP2, DESI2, TM7SF3, CAP1, BRK1, CAND1, SERINC2, IFI44L, GFPT1, ISG15, RPL22, CTNND1, RAB6A, FEZ2, MDK, DDX3X, SCNN1A, COPZ1, RPL38,
TRIM44, CUL2, LAD1, FABP5, MMADHC, GANAB, TMED2, ELOVL5, CANX, MAT2A, SLC38A2, TM9SF3, DKK1, GOLGA4, S100A2, CRABP2, TMBIM6, MT-ND3, MT-ND2, NSF, MCL1, NDFIP1, EIF4G2, CCNG1, TFRC,
RPS12, TXNIP, WAC, ATP5PD, COPA, ATG12, AP3S1, CALU, STT3B, UBE2D3, COPB1, TPT1, CSDE1, ENY2, NT5E, TMEM214, STK39, APOBEC3C, IARS2, TWF1, MIB1, CDK1, PSMA6, LCN2, COPG1,
CDC42, PSMA3, H2AC6, S100A6, SDC2, PRDX6, CALR, SDC4, PLCG2, KDELR2, TMED7, SEC61A1, INAVA, SKP1, RPL21, PARP10, ADGRF1, PKIB, PDIA6, CD47, MET, DDX6, ARID5B, NUDT4, CAPS,
HNRNPA3, HSPA5, MT-CO2, HMGN2, KRT8, SOD1, RPL24, LMAN1, EPRS1, MED14, TOP2B, HERC6, GSTK1, GRB2, DNAJA1, KIF5B, LRATD1, TMEM254, BCAP31, CERS2, CSTB, NCSTN, CD164, B2M, C6orf62,
ATXN3, NUCKS1, ERO1A, RAB10, ITPRID2, ENC1, ATP9A, RTRAF, HPGD, PPT1, CAMK2N1, GRINA, MT-ND6, FNDC3B, LAPTM4B, CAPRIN1, VCL, PPP1R1B, SPINT1, MAGT1, CXADR, CALM2, TAGLN2, PFN2, RPS3A,
IL33, B3GALNT1, ATP5PB, IFITM2, SRP9, SAR1A, SPTSSB, S100A11, NRP1, TRIP12, EPAS1, MACROH2A1, APOL6, MTPN, TMEM87A, ARCN1, MATR3, ILF2, PARP9, AP2B1, MT-ND5, MTRNR2L12, DDX21, EIF2S1, F2R,
TACSTD2, ARF4, SRSF3, CTSC, AZIN1, SLC35B2, RGP1, WSB2, IGFBP5, CNIH1, GLG1, LY6E, RAD21, GOLGB1, IL13RA1, EPCAM, MYL12B, OAS3, USP9X, SPARC, MARCKSL1, ARL8B, H2BC21, PRNP, PSCA,
P4HB, TTC3, FABP4, TRIM2, EFCAB14, BZW1, MMP13, SCARB2, STARD7, MT-ND4, ATL3, NFE2L3, PTP4A1, HIF1A, DCAF13, SSR1, IFIT2, AGR2, LGALS3BP, CDC50B, DDX5, ITGB1, SERPINB5, GDI2, PSMB4,
AP1G1, SH3BGRL, ZNF217, IFI27, GOLM1, CPD, LRRK1, VCP, TMEM64, RPL35A, HIGD1A, RTN3, RPS27A, COX16, PTPRK, HSP90B1, CASP2, TAX1BP1, TRIQK, ANXA7, UBE2Z, TGM2, HNRNPU, ARL6IP1, MTND2P28,
AP3M1, TPP1, SSR2, NPM1, TRAM1, ADIPOR1, MIMS2, ZNFX1, AMD1, TMEM59, RND3, HSPA8, SERPINB7, MUC5B, CRIM1, OASL, TNFRSF21, ANTXR2, SEC31A, THBS1, HLA-C, TMEM123, MT-ATP6, NOX5, LRATD2,
RPL7, COL2A1, ZC3H15, HNRNPA2B1, IFI6, GDE1, CYRIB, GOLM2, ATRX, EIF3E, GMFB, DNAJC10, ASPH, S100A9, UQCRB, ATP1A1, MTRNR2L6, UBE2V1, RPL41, OS9, MGST1, SEC62, XBP1, SLC44A2, RAB1A,
MAGED1, MAL2, PPIA, HSPE1, CAPZA1, SERPINE2, CSNK1A1, LGALS3, NAA50, CYP1B1, LDOC1, GLO1, CTSD, IFITM3, MT-CYB, YWHAB, ASS1, GBA1, SUMO3, STT3A, HNRNPC, SLC39A7, CD24, ARPC3, PDIA3,
PHF20L1, SHISA5, DHCR24, HLA-B, EIF1, TM9SF2, HLA-E, PTP4A2, PEG10, EIF4A1, OAS2, H3-3B, CDR1, PIK3R3, TIMP1, HNRNPK, HSPB1, PRDX4, PSEN1, NQO1, ADAR, NPY1R, RPS25, GNG12, SLC35F2,
YWHAQ, PRDX1, IARS1, CCDC47, ASNS, IFITM1, SON, TINAGL1, PSMC6, SUMF2, PPP2R5C, CLNS1A, PTTG1IP, BCLAF1, ITM2B, RPL36A, YWHAZ, CCT8, ZNF664, RPN2, KRT7, S100P, HSPA4, CSNK2A1, HSP90AA1,
SF3B1, LRPPRC, PGK1, HELZ2, PAPOLA, SLFN5, BHLHE41, TMEM230, CDH1, BST2, SERINC1, TAP1, NACA, UBE2L6, SDHC, PLEKHB2, SEC22B, NBN, CLDN1, PEX19, ITGA1, LXN, CLDN7, ITGA6, RBM3,
GNS, MCFD2, MGAT5, PLPP3, RPL9P8, TMED9, LAPTM4A, DYNLL2, ATP5MG, NAP1L1, CCT6A, STEAP4, MT-ND4L, ADGRG6, IRF9, RDH10, SUCO, STAT2, TNS3, RPL6, PNRC2

Down-regulated or lower (497):
ABLIM3, ACOT7, ACTB, ACTG1, ACTN1, ACTN4, ADAM15, ADAM19, ADCY3, ADGRE5, ADISSP, ADRM1, AGO2, AHNAK, AHNAK2, AJUBA, AKAP12, AKT1, ALDOA, ANKRD11, ANXA11, ANXA2, ANXA5, AOX1, AP2A1,
AP2M1, AP3D1, APP, ARF1, ARHGDIA, ARHGEF1, ARL2, ARPC1B, ATF4, ATN1, ATP5F1A, ATXN2L, AXL, BAG3, BAG6, BAP1, BCAR1, BCAR3, BCL2L1, BCL9L, BIRC5, BOP1, BSG, BTBD2, C11orf68,
C19orf48P, C2CD2, CALM3, CANT1, CAPN1, CAPN2, CAPNS1, CARM1, CAV1, CCDC85B, CCDC9B, CCND1, CD151, CDC25B, CDC37, CDC42BPB, CDC42EP1, CDC42EP2, CDCA4, CDCP1, CDH11, CDK16, CDKN2A, CDR2L, CENPB,
CFL1, CHAC1, CIZ1, CLDN3, CLDN4, CLIC1, CLIP2, CLPP, CLTB, COL6A1, COL6A2, CORO1C, COTL1, CPNE1, CPSF1, CPTP, CRIP2, CTBP1, CTDSP2, CTSB, CTXN1, CYB5R3, CYC1, DAP, DBN1,
DCTN1, DDX39A, DDX54, DGKZ, DHX30, DLG5, DNAAF5, DNAJC5, DNM2, DNMT1, DNTTIP1, DPP9, DRAP1, DUSP5, DVL1, DYNC1H1, DYNC2I2, EEF1A1, EEF1A2, EEF1D, EEF1G, EEF2, EFHD2, EFNB1, EFTUD2,
EHD1, EHMT2, EIF3C, EIF3CL, EIF3G, EIF4EBP1, EIF4H, EIF5A, EIF6, EMP1, ENO1, ENTREP3, EPHA2, EPHB4, EPN1, ERCC2, ERRFI1, ETV4, FASN, FBRSL1, FBXW5, FHL2, FKBP1A, FKBP8, FLII,
FLNB, FLNC, FLOT1, FN1, FOSL1, FOXK2, FOXM1, FSCN1, FSTL1, FTH1, FTL, FZD8, GAPDH, GATAD2A, GCN1, GET3, GIPC1, GNA11, GNA12, GNAI2, GNAS, GNB1, GNB2, GPAA1, GPI,
GPR153, GPR176, GRN, GUK1, H1-0, HAS3, HDGF, HEY1, HGH1, HGS, HIPK2, HK1, HMGA1, HOXB13, HPCAL1, HSF1, HSPA1B, HSPBP1, HSPG2, IER2, IER3, IFRD2, IGF2BP2, IGFBP4, IGFBP6,
ILF3, INF2, INHBB, INPPL1, INTS1, IPO4, IRAK1, IRF2BPL, IRS1, ITGA3, ITM2C, ITPR3, JUN, KANK2, KCNK1, KDM4B, KDM5C, KHSRP, KIAA1191, KIF1C, KLC2, KLF13, KPNB1, KRT19, KRT75,
KRT81, LAMA5, LAMB2, LARP1, LASP1, LDLR, LGALS1, LMNA, LMNB2, LONP1, LRP10, LRRC14, LRRC59, MAF1, MAP1S, MAP2K2, MAP4, MAP4K4, MAPKAPK3, MARS1, MAZ, MCM4, MED25, MGLL, MIB2,
MIF, MKNK2, MLLT1, MLST8, MPRIP, MTA1, MTCH1, MYC, MYH9, MYO9B, NACC1, NBPF1, NCOR2, NDRG1, NEFL, NES, NF2, NFIX, NGEF, NHERF2, NIBAN2, NME4, NOG, NOP53, NPAS2,
NR1H2, NSD2, NSMF, NT5DC2, NTSR1, NUCLEOLIN, NUMA1, OAZ1, OBSL1, ODC1, PABPC1, PALM2AKAP2, PCSK1N, PFKL, PFN1, PGAM1, PGM5, PHACTR3, PHB1, PHC2, PHGDH, PHLDA1, PIK3R2, PINK1, PIP5K1C,
PKM, PKN1, PKP1, PLAT, PLAU, PLCD3, PLCG1, PLEC, PLEKHG5, PLP2, PNPLA2, PNPLA6, POLD1, POLR2E, POLR2L, POLR3A, PPARD, PPP1R12C, PPP1R14B, PPP1R15A, PPP1R16A, PPP1R18, PPP1R9B, PPP2R1A, PPP6R1,
PRELID1, PRKCSH, PRMT1, PRRC2A, PRRC2B, PRSS3, PSAP, PSMD2, PTBP1, PTMS, PUF60, PXN, PYGB, QSOX1, RAB11B, RACK1, RAD23A, RALBP1, RANGAP1, RAPGEF1, RAVER1, RBCK1, RECQL4, REPIN1, RHOF,
RNF10, RNF187, RNF44, RNH1, RNPS1, RP11-159J3, RPL10, RPL12, RPL13, RPL13A, RPL14, RPL18, RPL18A, RPL19, RPL28, RPL29, RPL3, RPL32, RPL35, RPL37, RPL4, RPL7A, RPL8, RPLP0, RPLP2,
RPS10, RPS11, RPS14, RPS15, RPS16, RPS19, RPS2, RPS21, RPS28, RPS2P5, RPS3, RPS4X, RPS5, RPS6, RPS8, RPSA, S100A16, SAMD4B, SCAF1, SCRIB, SDC1, SEC14L1, SEMA4B, SH3BGRL3, SHISA3,
SHMT2, SIM2, SKI, SLC16A3, SLC1A5, SLC25A22, SLC25A39, SLC25A6, SLC2A4RG, SLC3A2, SLC4A11, SLC4A2, SLC5A3, SLC6A8, SLC7A1, SLC7A5, SLCO4A1, SMARCA4, SMTN, SNRPB, SOD3, SOX12, SOX9, SPDEF, SPTBN2,
SQSTM1, SRC, SRM, SSRP1, ST3GAL1, STC2, STRN4, STUB1, SULF2, TACC1, TCF3, TCOF1, TFE3, TGFB1, TIMP2, TK1, TKT, TLE5, TLN1, TMEM109, TMEM158, TMEM184B, TMEM200C, TMSB10, TNFRSF12A,
TNIP1, TNPO2, TNRC18, TOMM34, TONSL, TPD52L2, TPI1, TRAP1, TRIB3, TRIM28, TRIM8, TRIOBP, TRNP1, TSPAN15, TSPAN4, TTYH3, TUBA1A, TUBA1B, TUBA1C, TUBB, TWF2, TYK2, U2AF2, UBA1, UBA52,
UBALD2, UBE2M, UBE2QL1, ULK1, UPF1, UQCRC1, USP22, VARS1, VAT1, VDAC2, VIM, WASF2, WDR1, WIZ, YBX1, ZCCHC24, ZMIZ1, ZNF358, ZNF503, ZNF598, ZSWIM8, ZYX
